# Sympathetic Arrector Pili Follicle GSE130240 1

Organism: Mus musculus
Source: Enrichr library RNAseq Automatic GEO Signatures Mouse
Set type: genes differentially expressed between conditions of a GEO RNA-seq study

Up-regulated or higher (250):
Klhl7, Ednra, Arhgap32, Zfp949, Saa3, D930048N14Rik, Kctd4, Calr3, Klf15, Zbtb16, Rbak, Cd59a, Kif13b, Ddb2, Nr1d1, Cpa4, Ptprk, Usp18, Ikbkb, Ogt, Paxbp1, Itga2, Fgf1, Cyp2j9, Prickle2,
Exph5, Adam1a, Bag4, Zbtb37, Lrrc31, Ptpru, Cyp2j6, Itga1, Mtus1, Clk1, Dst, Nr1d2, P3h2, Tmem140, Ahnak2, Postn, Tns2, Slc35f5, Stard5, Traf6, Ezh1, Gm7887, Pkd1, Esyt3, Rasgrp1,
Col8a2, Lama3, Eif2s3y, Zfp157, Gm28438, Pla2g4a, Eva1c, Arid5a, Fry, Gm8113, Fgfr1, Ccdc71l, Fxyd6, Gm21769, Spats2l, Nisch, Plxna2, Ltbp2, Mill1, Plcd1, Ngef, Plat, Cry2, Fcgbp, Ccnl2,
Tent5b, Synj1, Pdzrn4, Piga, Rnd3, Echdc3, Rnf39, Gm45234, Srsf5, Trim13, Plch2, Il31ra, Fam13a, Nrbp2, Ulk3, Oxtr, Zfp868, Aldh6a1, Arrdc1, Leng8, Slc6a4, Erdr1x, Cyp4f13, Mindy3, Osmr,
Mnmip1, Lrrn3, Tll1, Itpr2, Plekhn1, Syne2, Cck, Clu, Sik2, Parp8, Marchf7, AC149090.1, Rorc, Snx14, Aspn, Kcnj15, AW549877, Pid1, Arnt, Arrdc3, Gm6483, Duox1, Nog, Dtx3, Snapin,
Clip1, Has2, Appl2, Col5a2, Slc25a36, Bmp2, Srrm2, Peli2, Nod2, Htra1, Arhgap26, Ldlrad3, Tef, Pik3r1, Ip6k1, Mynn, Dram1, Uap1l1, Cnot10, Serpina3g, Mthfsd, Lifr, Fcho2, Elovl7, Rapgef2,
Wif1, Lmo7, P2ry1, Ahcyl2, Mfsd6, Cdh13, Tob1, Ccnt2, Chka, Pnisr, Cfap298, Plpp3, Ints6l, Plxdc2, Zfp433, Zfp280d, Prxl2c, Lpar6, Gm5436, Chd6, Cldn8, Dsg3, Zfp950, Cdadc1, Tk2,
Adamtsl4, Ark2c, Myo6, Impact, Thsd1, Tle2, Prss23, Sec14l4, Lgals9, Tmtc1, Krt80, Itgb4, Sema3e, Hoxd4, Zfp874a, Dpy19l1, 2610005L07Rik, Dab2, Rapgef4, Tyro3, Sult1a1, Snhg11, Otud1, Slc43a1, Asap1,
Zfp119b, Ccpg1, Pawr, Crebzf, Zc3h7a, Pir, Angptl7, Klhdc1, Mical3, Ppp2r1b, Ankzf1, Metap1d, Ttc14, Rgs11, Usp54, Scube2, Slc44a2, Slc40a1, Fmn1, Hr, Adora2b, Chat, Nfat5, Inpp5k, Per3,
Flrt2, Txndc16, Adh7, Herc4, D3Ertd751e, Mmachc, Gprin3, Supt20, Tbce, Guf1, Tmed2b, Fam193b, Slc39a8, Mlxip, Thbs1, Sgk3, Hyal1, Spry1, Pcmtd1, Cxcl12, Zmym6, Serpina3n, Zscan26, Sh3rf1, Spaca6

Down-regulated or lower (250):
Ackr3, Adgrg1, Adrb2, Ahcy, Aimp2, Akr1b1, Alyref, Angptl4, Anln, Asf1b, Atp5f1e, Atp5mc1, Atp5mf, Atp5mk, Aurka, Banf1, Barx2, Bgn, Birc5, Bub1b, Ca13, Cbs, Ccdc27, Ccna2, Ccnb1,
Ccnb2, Ccnd2, Ccne2, Cdc20, Cdc45, Cdca3, Cdca8, Cdk1, Cdk4, Cdkn2c, Cdkn2d, Cdkn3, Cdt1, Cebpa, Cenpa, Cenpf, Cenph, Cenpk, Cenpm, Cenps, Cenpw, Chaf1b, Cish, Ckap2l, Cks1b,
Cks2, Cmc2, Col5a1, Cox5a, Cox7c, Dctpp1, Ddx39a, Defb6, Dhcr24, Dnajc15, Dpy30, Dscc1, Dut, Dynll1, Dynlt1a, E2f1, E2f2, Eef1g, Egln1, Erh, Erhrt-ps, Espl1, Ezh2, Fbl, Fdft1,
Fdps, Fhl2, Foxm1, Fstl1, Fuom, Gadd45g, Galk1, Gas2l3, Gdf10, Ggt6, Gins2, Gjb4, Gm10053, Cycs, Gm10177, GM10722, Gm13237, GM20390, Gm8355, Gm8730, Gmnn, Gnmt, H1f1, H1f4, H1f5, H2ac11,
H2ac23, H2ac4, H2ac8, H2ax, H2az1, H2az2, H3c11, H4c4, Haus7, Hba-a1, Hba-a2, Hes1, Higd1a, Hint1, HIST1H2AP, Hmgb2, Hmmr, Hnrnpa3, Hspe1, Ifi27l2a, Igfbp4, Igfbp7, Jpt1, Kif20b, Kif22,
Kif2c, Kif4, Kifc1, Knl1, Knstrn, Kpna2, Krt17, Lap3, Ldlr, Lgals1, Lmo1, Lsm2, Lsm4, Lsm6, Mad2l1, Manf, Mcm2, Mcm3, Mcm5, Melk, Mfsd2a, Micos10, Mis18bp1, Mki67, Mrpl12,
Mrpl20, Mrps28, Msmo1, mt-Nd3, Mthfd2, Mxd3, Mycl, Naca, Ncapd2, Ncapg, Ncapg2, Ndufa12-ps, Ndufs8, Ndufv2, Nme1, Npnt, Nsd2, Nsmce1, Nusap1, Pbk, Pclaf, Pcna, Pfkfb3, Pgk1, Pgp,
Phyhip, Pi15, Pimreg, Plk1, Plk4, Pmf1, Pou3f1, Ppil1, Pradc1, Prc1, Prdx4, Prmt1, Psmb3, Psrc1, Rack1, Rad51ap1, Ramp1, Ran, Ranbp1, Rangap1, Rpl15, Rpl35a, S100a1, S100a14, Scd2,
Selenoh, Sh3pxd2a, Slc25a10, Slc68a1, Smc2, Smc4, Snrnp25, Snrpd1, Snrpd2, Snrpd3, Snrpe, Snrpg, Sox4, Spc24, Spc25, Spdl1, Spon2, Ssna1, Stmn1, STRA13, Syce2, Taf10, Tcf19, Timeless, Timm8b,
Tk1, Tlcd2, Tmem51, Tmem97, Tnfrsf12a, Top2a, Tppp3, Tpx2, Trbc2, Tuba1b, Tuba1c, Tubb5, Tubb6, Tyms, Ube2c, Ube2s, Ube2t, Ucp2, Uhrf1, Ung, Uqcrq, Wnt7b, Zfp771, Znhit1

Study: GSE130240
